SYK_druginhibition_290_GSE43510
Homo sapiens, Enrichr library Kinase Perturbations from GEO

Study: GSE43510
Set type: genes differentially expressed after knockdown, knockout, mutation or overexpression of the named gene
Resource: http://www.ncbi.nlm.nih.gov/geo/

Up-regulated or higher (300):
AACS, ABAT, ABCC5, ABHD2, ABI2, ACTR10, ADAMTS20, ADD1, ADGRL1, ADI1, ALCAM, ANAPC16, ANAPC4, ANKRD28, ANKRD30BL, ANO6, ANXA5, AOC3, ARHGAP15, ARID2, ARV1, ASMTL, ASRGL1, ATF7IP, ATG4C,
ATOSA, AURKA, AXL, B4GALT6, BBS4, BIRC2, BIRC5, BRD3, BRD8, C3orf70, C6orf15, CALM1, CARF, CBLB, CCNG1, CCP110, CD27, CD38, CD55, CD9, CDC7, CEP164, CEP19, CEP192, CEP63,
CEP78, CERK, CFAP36, CHD5, CHST15, CIAO2B, CIRBP, CLASP2, CMTM6, COX6B1, COX7A2, CPT2, CRNDE, CXCR4, CYB5R3, DAP, DCX, DDHD2, DENND6A, DESI2, DGKQ, DHTKD1, DNAJB6, DOCK7, DYNC1LI2,
DYNC2I2, DYNC2LI1, DYNLL1, DYNLT1, EEIG2, EFR3A, EIF2AK1, ELOVL6, EPG5, ERMP1, FAM171B, FANCL, FBXO38, FEM1B, FERRY3, FKBP5, FNIP2, FRA10AC1, FRMPD4, FYTTD1, GABPB1, GADD45A, GADD45B, GALNT1, GALNT12,
GCHFR, GGH, GID8, GLTP, GOLM1, GPBP1, GSAP, GSE1, GSK3B, H2AJ, H2AZ2, H2BC12, HDHD2, HELLS, HERPUD2, HIBCH, HINT1, HMMR, HP1BP3, HPF1, HSPA1A, IFT20, IFT52, IGF1R, IGIP,
IL10RA, IRF2BPL, ISG20, JMY, KCTD2, KHDC4, KIAA0753, KIDINS220, KIZ, KLHDC2, KNTC1, KRCC1, L2HGDH, LAGE3, LAMTOR5, LDLRAD4, LGALS1, LPGAT1, LPIN1, LRCH3, LRPAP1, LSM7, MACC1, MAD1L1, MAGED2,
MAN2A1, MANBA, MAPK1, MCCC1, MCTP2, MCUB, METTL23, MFF, MGME1, MITD1, MKNK2, MMP16, MRFAP1, MT2A, MYEF2, MYLIP, NAALAD2, NEDD4L, NEK8, NFATC3, NKTR, NR5A2, NSMCE1, NUDT17, NUSAP1,
OARD1, OAZ1, OCIAD1, OGA, ORAI2, OTUD1, PAIP2, PAK2, PALD1, PAPSS1, PCGF5, PCM1, PDE5A, PDE8A, PDPK1, PGAP2, PIK3C3, PIN4, PLAAT3, PLAC8, PLEKHG1, PLSCR1, PNMA1, PNPLA8, POLG2,
POLQ, POLR2G, POLR2M, PPP3CA, PRDX2, PRSS54, PSAP, PSIP1, PTPN12, PTPRB, PTPRG, PTRHD1, PUM1, PURA, PURG, R3HDM4, RAC1, RANBP9, RBBP6, RBPJ, RCSD1, REEP3, RFC1, RFX3, RGS1,
RGS2, RIPOR1, RMI2, RNF135, RNF145, RNF149, ROMO1, RPL39L, RTN3, RUFY1, SAT1, SCAPER, SEPTIN6, SGSM2, SH3BGRL, SIDT2, SLC25A36, SLC35A1, SLCO3A1, SMC4, SNX14, SORL1, SOX11, SPIN1, SPPL3,
STAG1, STK35, SUSD3, SYK, TACC3, TAF12, TAX1BP1, TCFL5, TCTN2, TECPR1, TENT4A, TFDP2, THAP7-AS1, TIMELESS, TMEM216, TMEM87A, TMX4, TNRC6A, TOB1, TOP2B, TP53BP2, TSPAN13, TSPYL1, TSPYL4, TTC21A,
TUBB6, UBAP2, UBP1, UBR7, UHRF2, UNC119B, VDAC3, VIM, WDR26, WDR47, WIPI2, ZBED5, ZBTB44, ZDHHC14, ZMYM2, ZNF260, ZNF304, ZNF420, ZNF529, ZNF638, ZNF711, ZNF844, ZSCAN16, ZSWIM6, ZYG11B

Down-regulated or lower (300):
ABT1, ADSL, AICDA, AKAP10, AKAP19, ALDH1B1, ANAPC13, APBB1IP, APEX1, ARFRP1, ARPC2, ATIC, ATP2B1, ATP5F1B, ATP6V0E1, ATP6V1C1, AURKAIP1, B3GALT6, BCAS4, BCL2A1, BCS1L, BICD2, BID, BLNK, C1QBP,
CAMK1D, CAND1, CBX3, CCDC86, CCDC88A, CCNB1IP1, CCNE1, CCNE2, CCNL2, CD53, CDC123, CDC25A, CDK1, CLPTM1L, CLTA, CNIH1, CNOT9, CNPY3, CNR1, COPS3, CORO1A, CRIPT, CSE1L, CSF2RB, CTPS1,
CTXN3, DCAF1, DCTPP1, DDOST, DDX18, DDX21, DEF8, DHX15, DNAJA2, DNAJA3, DTL, DUSP11, DUSP2, EIF2A, EIF2AK3, EIF2D, EML6, ENSA, EPB41L4A-AS1, EVI2A, EVI2B, FAM107B, FDFT1, FKBP2, FLAD1,
FTSJ1, G3BP1, GARS1, GART, GEMIN6, GHITM, GIN1, GINS3, GMNN, GORASP2, GPATCH4, GPR18, GPX7, GRPEL1, GTF3A, HEATR1, HHEX, HLA-DOB, HLA-DRA, HLA-DRB1, HNRNPAB, HPRT1, HSP90B1, HSPA14, HSPA5,
HSPA9, ICAM2, IGBP1, IMPDH1, IRAG2, IRF8, JAZF1, JTB, KARS1, KLHL14, KRTCAP2, LAPTM5, LARP1, LCP1, LOC102725284, LRRK1, LTA, LTV1, LUC7L, LYAR, LYN, MAK16, MCM4, MCTS1, MDM2,
MED8, MIR155HG, MLX, MMD, MRPL15, MRPL34, MRPL45, MRPL48, MRPS10, MRPS15, MRPS24, MRPS30, MRPS31, MRPS7, MRPS9, MRTFA, MS4A1, MTPN, MYO9A, MZT1, NAMPT, NAPSB, NARS1, NNT, NOAZFP,
NOL11, NOLC1, NPM1, NPRL2, NPRL3, NSMAF, NUP153, NUP35, ODC1, ORC1, OXA1L, P2RY8, PAICS, PAX5, PCDH1, PDHX, PDIA6, PDK1, PFKM, PGK1, PHB2, PHF19, PHF23, PITPNB, PNP,
PNPT1, POLR1C, POLR1D, POU2F1, PPIB, PPIF, PPP1R16B, PPP3CC, PPP6R1, PRDM15, PRDX1, PREPL, PRKDC, PRRC1, PSMB2, PSMC3, PSMG2, PTDSS1, PTRH2, PUS3, PUS7, RAB4A, RANBP2, RER1, RGCC,
RGS16, RIF1, RILPL2, RPIA, RPL4, RPN1, RPN2, RRAS2, RRP15, RRP36, RRP7A, RUFY3, RUVBL1, SAAL1, SAR1B, SCO1, SCO2, SEC62, SERBP1, SF3A1, SF3B3, SFT2D1, SH3BP5, SHMT2, SHOC2,
SLC15A4, SLC17A5, SLC19A1, SLC25A3, SLC25A6, SLC39A14, SLC3A2, SLIRP, SMIM14, SNHG12, SNRPB2, SOAT1, SQLE, SRA1, SRGN, SRM, SRRT, SSR3, ST6GAL1, STOML2, SUPT4H1, SWAP70, SYBU, SYMPK, SYNCRIP,
TBCA, TDRD3, TELO2, TEX264, TFB1M, TGFBR2, THY1, TIMM17A, TIMM44, TIMM8B, TLR10, TMEM268, TMEM33, TMUB1, TNFAIP3, TNFAIP8, TNFRSF13B, TNFRSF17, TOM1, TOMM70, TOR3A, TPD52, TRAPPC4, TRMT61A, TRNT1,
TSR1, TTC27, TUBB2A, TUBG1, TXN2, U2AF2, U2SURP, UBE2E2, UBE2G1, UBE2J1, UBE2T, UBR5, UQCR11, UQCRC2, URB2, USP14, UVRAG, VPS25, WARS1, WDR3, WDR77, WDR89, ZNF232, ZNF385B, ZNF783
